BRD-K72414522_AZD-5438_HT29_24_h_1.11_um
Homo sapiens, Harmonizome dataset LINCS L1000 CMAP Signatures of Differentially Expressed Genes for Small Molecules

Set type: small molecule perturbation
Association: gene-small molecule associations by differential expression of gene following small molecule perturbation
Measurement: gene expression by L1000 assay

Increased expression (63):
TMEM158, PPIF, MAP1B, LRPPRC, BLMH, SCD, ARL4C, FOSL1, HSPH1, EREG, MMP11, CXCL8, CCDC86, CCL20, SCARB1, RELB, SLC7A11, AREG, DESI1, NRCAM, RXYLT1, DNAJC10, DNAJC12, PHLDA2, EXOSC4,
AHCY, CXCL5, MMP3, FKBP14, BTG3, TFRC, RRP1B, SNAP25, CCNE1, RAB31, FADS1, CTTN, SRP72, PHKA1, DDX21, C3orf52, GRB10, ODC1, LOC100505650, TMEM147, COL11A1, CDCP1, PDXK, RBP1, DHCR7,
LDLR, CDKN1A, ZBED2, PLOD2, DNMT3A, CXCL1, PSAT1, SCG2, CSTB, HK2, 1060P11.3, NUP58, PTGES

Decreased expression (139):
A2M, ADH1C, ALCAM, ANGPT1, ANPEP, APOD, AQP3, ASPM, AZGP1, BBOX1, BLNK, BRD8, C1orf115, CA2, CAMK2N1, CAT, CCNG2, CD164, CDC20, CDKN1B, CEACAM6, CHI3L1, CHRDL1, CITED2, CLEC2B,
COG7, CPA3, CRISP3, CSTA, CTBP2, CXCL12, CYB5A, DEFB1, DLGAP5, DUSP6, EFEMP1, EGR1, ERBB2, ERBB3, FABP4, FCER1A, FCGBP, FOXO4, FSTL1, FZD7, G3BP1, GATA2, GATM, GIMAP4, GLRX,
GPX3, GSN, GSTA1, H1-0, H1-10, H4C3, HDAC6, HES1, HLA-B, HLA-C, HMGCS2, HMGN3, HMMR, HOXA10, HOXB2, HPGD, HSD17B11, HSD17B2, HSPA2, ID1, IFI6, IFIT1, IGL, IRF9, ISG15,
JCHAIN, KIF20A, KLF2, KLHDC2, KRT15, KRT5, LOXL1, LPL, LRP10, LYZ, MAOB, MAT2B, MATN2, MME, MS4A3, MT1H, MT1X, NDC80, NES, NKX3-1, NR1D2, NRP1, NUSAP1, PCK1, PDCD4,
PIP, PLAC8, PLPP3, PNRC1, PTGS2, PTN, PTTG1, RAB40B, RAP1GAP, RGCC, RGS1, RPA3, S100A11, SCNN1A, SGCB, SH3BGRL, SLC14A1, SLC38A2, SNCA, SORBS1, SORL1, SPARC, STMN1, SULT1C2, TAX1BP3,
TCN1, TFPI, TMEM14A, TMEM50A, TMSB15A, TNFSF10, TOP2A, TPSAB1, TPSB2, TRIM29, TUBA1A, TXNIP, VNN1, WDTC1
